# Promethazine-2.3 mg/kg in Saline-Rat-Liver-3d

Organism: Rattus norvegicus
Source: Enrichr library DrugMatrix
Set type: genes differentially expressed in rat or human cells and tissues after a compound
Resource: https://ntp.niehs.nih.gov/drugmatrix/

Up-regulated or higher (304):
A2m, Acadl, Acta2, Agt, Ahcy, Ak2, Ak3, Akap4, Amfr, Ang, Apoa1, Apoc1, Apoe, Arg1, Arl8b, As3mt, Asgr1, Tat, Atp5f1c, Atp5f1d, Atp5mc1, Atp5mf, Atp5po, Atp6v1f, Babam2,
Bach1, Bckdhb, Bnip3l, Bri3, Btg2, C18h18orf32, C1qa, C1qb, C4bpb, C9, Ca3, Cavin3, Ccdc86, Ccl22, Ccl6, Cd302, Cd3d, Cd74, Cdc50a, Cdo1, Cdv3l1, Cela1, Cfi, Cfl1, Chdh,
Chpt1, Ciao2a, Ciapin1, Cideb, Cipc, Cisd1, Cks1b, Cldn3, Col18a1, Col4a1, Cox5a, Cox7a2l, Cox7b, Cpt1a, Cstb, Ctsl, Cxcl1, Cycs, Cyp1a2, Cyp3a18, Cyp3a23-3a1, Cyp51, Cyp7a1, Decr1, Degs1,
Desi2, Dnaja2, Dsp, Ebpl, Ece1, Echs1, Eef1b2, Eif2s2, Eif4a1, Emc3, Enc1, Enpp2, Exosc4, F5, Fabp7, Fbxw5, Fetub, Fgb, Fh, Fkbp5, Fmo1, Fmo3, Fmo5, Fth1, Gabarap,
Gch1, Gchfr, Gda, Gdf15, Gdi2, Gemin6, Glul, Gpcpd1, Grpel1, Gsta2, Gstm1, Gys2, Hdip1, Herpud1, Hmgb1, Hmgcr, Hmgn1, Hmox1, Hp, Hsd17b10, Hsd17b2, HSD3B, Hsd3b7, Hspb8, Hspe1,
Icam1, Idi1, Il6r, Immt, Itpa, Ivns1abp, Kdelr2, Klf9, Lamp2, Lamtor2, Lcat, LOC366772, Lrrfip1, Ltap1, Lurap1l, Manf, Mat1a, Mbl1, Mfsd2a, Mgmt, Minpp1, Mpc1, Mrnip, Mrpl27, Mrpl32,
Mrpl53, Mrpl9, Mrps31, Mrps7, Mtch2, Mtss1, Myadm, Myd88, Myh9, Ndfip1, Ndufa3, Ndufa5, Ndufb5, Ndufb8, Ndufs2, Ndufv2, Nherf1, Nifk, Ninj1, Nme2, Nop53, Npm1, Nr1i2, Nubp1, Nudt4,
Nupr1, Pdia3, Pfdn2, Pfdn5, Pfkfb1, Pigu, Plau, Pnpla2, Polg2, Pon1, Ppcs, Ppif, Ppp1ca, Ppp2ca, Prdx1, Prdx4, Proc, Psma2, Psma6, Psmb4, Psmb7, Pts, Pttg1ip, Puf60, Pum3,
Pxmp4, Rab5if, Rack1, Rarres2, Rbm25l1, Rbm3, Rbm8a, Rbp1, Rcl1, Rdh16, Retreg1, Retsat, RGD1561181, RGD1563521, RGD1565157, RGD1565889, Rhoa, Rida, Rnf139, Rpl10, Rpl18, Rpl23, Rpl29, Rpl32, Rpl35a,
Rpl39, Rpp14, Rps10, Rps17, Rps19, Rps3a, Rps6, Rpsa, RT1-Da, S100b, Sar1b, Sdf2l1, Sds, Sec23b, Secisbp2l, Selenof, Selenow, Sephs2, Serpina10, Serpina3m, Serpina3n, Slc22a1, Slc25a3, Slc2a2, Slc37a4,
Slc38a2, Slc4a4, Smim14, Snrnp25, Snrpel1, Snx5, Ssr3, Stap2, Stat3, Sult1b1, Sult1e1, Swi5, Tagln2, Tbca, Tgoln2, Timm10, Timm13, Timm23, Timm8a1, Tm4sf4, Tm9sf2, Tmbim6, Tmed2, Tmed9, Tmem14c,
Tmem205, Tmem208, Tmem256, Tmem38b, Tns1, Tollip, Tp53i13, Tpt1, Tusc3, Txn1, Txndc12, Ube2b, Ube2g2, Ugp2, Ugt2b15, Uqcc2, Uqcrc2, Use1, Vmp1, Vps25, Vps29, Vtn, Wbp1l, Wfdc2, Xirp1,
Yars1, Zeb1, Zfp189, Zfp354a

Down-regulated or lower (296):
Aadac, Abcb11, Abcc6, Acaa2, Acadm, Acadvl, Acly, Acox1, Acox2, Acsl1, Acsl3, Acsl4, Adamtsl4, Adh1c, Adipor2, Adora3, Agpat2, Akr1a1, Akr1d1, Alad, Alas2, Alb, Aldh3a2, Aldh6a1, Amacr,
Anpep, Aox1, Apcs, Apoa2, Apoa5, Arap1, Arhgap8, Arhgef19, Asb8, Asgr2, Asic3, Atf3, Atp5f1a, Atp5mc3, Atp6ap2, Avpr1a, Azgp1, Baat, Banf1, Bkgd, Bmal1, Btf3, Bzw1, C1h19orf12, C3,
C4bpa, C5l1, Capn15, Carhsp1, Ccdc126, Ccz1, Cd14, Cdh1, Cept1, Ces1c, Chka, Chmp5, Chst10, Cisd3, Clpx, Comt, Cops4, Cops9, Copz1, Coq10a, Cp, Cpb2, Cpn1, Crot, Cth,
Ctsc, Cxcl12, Cxxc5, Cyb5a, Cyp2c22, Cyp2c6, Cyp2f4, Dab2ip, Dapk1, Ddc, Dhrs1, Dhtkd1, Dmac1, Dnase1l3, Dpp4, Dpyd, Dram2, Dus1l, Ebp, Ephx2, Esd, Faap24, Fabp1, Fads1, Fahd2a,
Farsb, Fasn, Fbxo9, Fcna, Fdft1, Ftcd, Furin, G0s2, G6pc1, Gars1, Gbe1, Gc, Gck, Gckr, Ghdc, Gjb1, Gldc, Glod5, Glyatl2, Gnb1, Gnmt, Grhpr, Gsap, Gucy1b2, Haao,
Hadh, Hal, Hao2, Hbs1l, Helz2, Hibadh, Hmga2, Hnrnpm, Hpn, Hrg, Hspa5, Htra1, Ibsp, Inhbe, Insig2, Itih3, Itih4, Jkamp, Kank1, Kcna2, Pnp, Klkb1, Kmo, Kynu, Lcn2,
Ldha, Ldhal1, Lman1, LOC120101643, LOC685548, Lsr, Lypla2, Mag, Mal2, Manba, Maob, Mgat3, Mgst1, Mmp2, Mrps5, Msmo1, Mtarc1, Mvd, Naxe, Ncl-ps1, Ndufb11, Nedd4, Nfe2l2, Nipsnap1, Nit1,
Nlgn2, Nme3, Nos2, Notch2, Npc2, Nptxr, Nr1h4, Nrep, Nsdhl, Osgin1, Otc, P4hb, Pabir1, Pacc1, Pck1, Pecr, Pemt, Perp, Pgk1, Pgrmc1, Pgrmc2, Phb2, Pigr, Pklr, Plg,
Pmvk, Pnrc1, Popdc2, Ppa1, Ppp1r3c, Prelid1, Prlr, Prodh2, Prph, Psmd13, Psmg1, Rab38, Rbbp7, Rcbtb2, Reep6, RGD1564906, Rmnd5a, Rnase4, Rnf128, Rnf19a, Rpl12, Rpl6, Rps15, Sc5d, Scn4a,
Scp2, Sdhb, Sec11a, Selenbp1, Selenop, Serp1, Serpina3c, Serpind1, Serping1, Sert1, Shfl, Shmt2, Sigmar1, Slc10a1, Slc19a2, Slc22a18, Slc22a7, Slc25a30, Slc27a2, Slc39a8, Slc6a13, Slco2b1, Smad5, Smagp, Snw1,
Sparc, Spcs3, Spp2, Sptbn1, Srd5a1, Srrm2, Ssna1, Ssx2ip, St3gal6, Stac3, Stard10, Stbd1, Stmp1, Stt3b, Sult2a1, Tacr1, Taldo1, Tars1, Tcp1, Tent2, Tgm2, Thap3, Tmem135, Tmem176a, Tmpo,
Tnf, Tsc22d1, Tst, Tuba1b, Tubb4b, Tyrobp, Ube2f, Ufsp2, Ugdh, UGT1A6, Upb1, Uso1, Vegfa, Vps51, Vrk3, Xpo7, Zfand6, Zfhx4, Zfp36l1, Zfyve21, Znrf1
